# BRD-A15079084_phorbol-12-myristate-13-acetate (PMA)_SNUC4_6.0_h_10.0_um

Organism: Homo sapiens
Source: Harmonizome dataset LINCS L1000 CMAP Signatures of Differentially Expressed Genes for Small Molecules
Set type: small molecule perturbation
Association: gene-small molecule associations by differential expression of gene following small molecule perturbation
Measurement: gene expression by L1000 assay

Increased expression (116):
- 1060P11.3
- ADAM9 (ADAM metallopeptidase domain 9)
- AKAP12 (A-kinase anchoring protein 12)
- AMIGO2 (adhesion molecule with Ig like domain 2)
- ANKRD10 (ankyrin repeat domain 10)
- ANO1 (anoctamin 1)
- ANXA3 (annexin A3)
- AREG (amphiregulin)
- ARL4A (ARF like GTPase 4A)
- ASNS (asparagine synthetase (glutamine-hydrolyzing))
- ATF3 (activating transcription factor 3)
- BAG3 (BAG cochaperone 3)
- BCL10 (BCL10 immune signaling adaptor)
- BIRC3 (baculoviral IAP repeat containing 3)
- CALB1 (calbindin 1)
- CARD10 (caspase recruitment domain family member 10)
- CCL20 (C-C motif chemokine ligand 20)
- CCN1 (cellular communication network factor 1)
- CCN3 (cellular communication network factor 3)
- CD24 (CD24 molecule)
- CEP170 (centrosomal protein 170)
- CHAC1 (ChaC glutathione specific gamma-glutamylcyclotransferase 1)
- CHIC2 (cysteine rich hydrophobic domain 2)
- COL9A3 (collagen type IX alpha 3 chain)
- CPM (carboxypeptidase M)
- CRYAB (crystallin alpha B)
- CSGALNACT2 (chondroitin sulfate N-acetylgalactosaminyltransferase 2)
- CSRP2 (cysteine and glycine rich protein 2)
- CTSH (cathepsin H)
- CXCL11 (C-X-C motif chemokine ligand 11)
- CXCL5 (C-X-C motif chemokine ligand 5)
- CXCL9 (C-X-C motif chemokine ligand 9)
- CYTH1 (cytohesin 1)
- DDIT3 (DNA damage inducible transcript 3)
- DKK1 (dickkopf Wnt signaling pathway inhibitor 1)
- DMXL2 (Dmx like 2)
- DSP (desmoplakin)
- DST (dystonin)
- DUSP1 (dual specificity phosphatase 1)
- DUSP5 (dual specificity phosphatase 5)
- EGR3 (early growth response 3)
- EPCAM (epithelial cell adhesion molecule)
- EPHA2 (EPH receptor A2)
- EVI2B (ecotropic viral integration site 2B)
- F2RL1 (F2R like trypsin receptor 1)
- FOSL1 (FOS like 1, AP-1 transcription factor subunit)
- G0S2 (G0/G1 switch 2)
- GABARAPL1 (GABA type A receptor associated protein like 1)
- GATA6 (GATA binding protein 6)
- GPC1 (glypican 1)
- GULP1 (GULP PTB domain containing engulfment adaptor 1)
- HBEGF (heparin binding EGF like growth factor)
- HERPUD1 (homocysteine inducible ER protein with ubiquitin like domain 1)
- HSP90B1 (heat shock protein 90 beta family member 1)
- HSPA13 (heat shock protein family A (Hsp70) member 13)
- HSPA6 (heat shock protein family A (Hsp70) member 6)
- IER3 (immediate early response 3)
- IFRD1 (interferon related developmental regulator 1)
- IGF2BP3 (insulin like growth factor 2 mRNA binding protein 3)
- IGFBP6 (insulin like growth factor binding protein 6)
- IGFBP7 (insulin like growth factor binding protein 7)
- IKZF1 (IKAROS family zinc finger 1)
- IL13RA2 (interleukin 13 receptor subunit alpha 2)
- INPP1 (inositol polyphosphate-1-phosphatase)
- INSIG1 (insulin induced gene 1)
- KCNK1 (potassium two pore domain channel subfamily K member 1)
- KDM3A (lysine demethylase 3A)
- KLF4 (KLF transcription factor 4)
- KLF5 (KLF transcription factor 5)
- KLF6 (KLF transcription factor 6)
- KRT14 (keratin 14)
- KRT17 (keratin 17)
- KRT18 (keratin 18)
- LAMB3 (laminin subunit beta 3)
- LAMC2 (laminin subunit gamma 2)
- LGALS8 (galectin 8)
- LPAR1 (lysophosphatidic acid receptor 1)
- LPL (lipoprotein lipase)
- LRRC17 (leucine rich repeat containing 17)
- MAP4K4 (mitogen-activated protein kinase kinase kinase kinase 4)
- MET (MET proto-oncogene, receptor tyrosine kinase)
- MIR22HG (MIR22 host gene)
- MMP1 (matrix metallopeptidase 1)
- MYL12B (myosin light chain 12B)
- NAV3 (neuron navigator 3)
- NPC1 (NPC intracellular cholesterol transporter 1)
- PHLDA2 (pleckstrin homology like domain family A member 2)
- PKP2 (plakophilin 2)
- PPP1R15A (protein phosphatase 1 regulatory subunit 15A)
- PRNP (prion protein (Kanno blood group))
- PTHLH (parathyroid hormone like hormone)
- PTN (pleiotrophin)
- RBBP8 (RB binding protein 8, endonuclease)
- RBM47 (RNA binding motif protein 47)
- RIOK3 (RIO kinase 3)
- RNF19B (ring finger protein 19B)
- S100A2 (S100 calcium binding protein A2)
- SCGB1D2 (secretoglobin family 1D member 2)
- SDC4 (syndecan 4)
- SERPINB2 (serpin family B member 2)
- SFN (stratifin)
- SLC3A2 (solute carrier family 3 member 2)
- SLC7A11 (solute carrier family 7 member 11)
- SLIT2 (slit guidance ligand 2)
- SOD2 (superoxide dismutase 2)
- SOX9 (SRY-box transcription factor 9)
- STK26 (serine/threonine kinase 26)
- THBS2 (thrombospondin 2)
- TLR4 (toll like receptor 4)
- TMC5 (transmembrane channel like 5)
- TNFAIP6 (TNF alpha induced protein 6)
- TSC22D3 (TSC22 domain family member 3)
- TSPAN8 (tetraspanin 8)
- TUFT1 (tuftelin 1)
- TXNIP (thioredoxin interacting protein)
- UPP1 (uridine phosphorylase 1)

Decreased expression (44):
- IGL (immunoglobulin lambda locus)
- TMEM97 (transmembrane protein 97)
- TP53 (tumor protein p53)
- ALDH3B2 (aldehyde dehydrogenase 3 family member B2)
- PACSIN3 (protein kinase C and casein kinase substrate in neurons 3)
- NRN1 (neuritin 1)
- PRKD3 (protein kinase D3)
- PRSS23 (serine protease 23)
- MAOA (monoamine oxidase A)
- EPN2 (epsin 2)
- CCND2 (cyclin D2)
- NHP2 (NHP2 ribonucleoprotein)
- IFRD2 (interferon related developmental regulator 2)
- ADH5 (alcohol dehydrogenase 5 (class III), chi polypeptide)
- QPRT (quinolinate phosphoribosyltransferase)
- MAP7 (microtubule associated protein 7)
- B3GNT1
- PTPRG (protein tyrosine phosphatase receptor type G)
- COA3 (cytochrome c oxidase assembly factor 3)
- CLCA1 (chloride channel accessory 1)
- COMT (catechol-O-methyltransferase)
- S100A8 (S100 calcium binding protein A8)
- ERBB2 (erb-b2 receptor tyrosine kinase 2)
- NOP16 (NOP16 nucleolar protein)
- PSMB8 (proteasome 20S subunit beta 8)
- OLFML3 (olfactomedin like 3)
- NME4 (NME/NM23 nucleoside diphosphate kinase 4)
- SRSF7 (serine and arginine rich splicing factor 7)
- TSPYL5 (TSPY like 5)
- CH25H (cholesterol 25-hydroxylase)
- SLC5A6 (solute carrier family 5 member 6)
- FABP5 (fatty acid binding protein 5)
- NEBL (nebulette)
- HBB (hemoglobin subunit beta)
- HLA-DPA1 (major histocompatibility complex, class II, DP alpha 1)
- IGFBP2 (insulin like growth factor binding protein 2)
- CYB5A (cytochrome b5 type A)
- FKBP11 (FKBP prolyl isomerase 11)
- FCGBP (Fc gamma binding protein)
- DEFA5 (defensin alpha 5)
- SLC26A2 (solute carrier family 26 member 2)
- BDH1 (3-hydroxybutyrate dehydrogenase 1)
- S100A9 (S100 calcium binding protein A9)
- LMO3 (LIM domain only 3)
